CPC012 SKB 24H-ossk 647368-10.0
Homo sapiens, Enrichr library LINCS L1000 Chem Pert

Set type: genes differentially expressed after treatment with a drug or compound
Resource: https://clue.io/

Up-regulated or higher (36):
- ADCK2 (aarF domain containing kinase 2)
- AKR1B1 (aldo-keto reductase family 1 member B)
- AQP1 (aquaporin 1 (Colton blood group))
- ARHGAP33 (Rho GTPase activating protein 33)
- ARHGAP35 (Rho GTPase activating protein 35)
- ASGR2 (asialoglycoprotein receptor 2)
- ATXN1 (ataxin 1)
- BRS3 (bombesin receptor subtype 3)
- CANT1 (calcium activated nucleotidase 1)
- CARMIL1 (capping protein regulator and myosin 1 linker 1)
- CCND2 (cyclin D2)
- CD84 (CD84 molecule)
- CHD7 (chromodomain helicase DNA binding protein 7)
- CLN3 (CLN3 lysosomal/endosomal transmembrane protein, battenin)
- CNOT4 (CCR4-NOT transcription complex subunit 4)
- CPNE3 (copine 3)
- CXCR1 (C-X-C motif chemokine receptor 1)
- CYP1A2 (cytochrome P450 family 1 subfamily A member 2)
- DDX28 (DEAD-box helicase 28)
- EDA2R (ectodysplasin A2 receptor)
- EN1 (engrailed homeobox 1)
- GRIN1 (glutamate ionotropic receptor NMDA type subunit 1)
- GYS1 (glycogen synthase 1)
- ITGA4 (integrin subunit alpha 4)
- KCNK1 (potassium two pore domain channel subfamily K member 1)
- LYRM1 (LYR motif containing 1)
- MAP3K4 (mitogen-activated protein kinase kinase kinase 4)
- MELK (maternal embryonic leucine zipper kinase)
- NQO2 (N-ribosyldihydronicotinamide:quinone dehydrogenase 2)
- NR0B2 (nuclear receptor subfamily 0 group B member 2)
- PGRMC1 (progesterone receptor membrane component 1)
- PMM2 (phosphomannomutase 2)
- RGS5 (regulator of G protein signaling 5)
- TAF1A (TATA-box binding protein associated factor, RNA polymerase I subunit A)
- TMEM267 (transmembrane protein 267)
- ZNF148 (zinc finger protein 148)

Down-regulated or lower (32):
CEBPZ, PRKAG2, MTCL1, ABCF2, AKT1, CHML, PTPN21, CD3E, NPHS2, ERBB2, ATP6V0E1, FOXO4, PRR5, COPS8, C11orf71, BCLAF1, CCNC, NPY, AKR1A1, PIGB, EYA2, NPHS1, CCDC81, ACO2, GRM4,
FERMT2, DNAH3, JMJD7, KRT12, PLEKHH3, KCNQ2, GAPDH
